Set: fenbendazole-3805
Species: Homo sapiens
Database: Harmonizome dataset CMAP Signatures of Differentially Expressed Genes for Small Molecules
Set type: small molecule perturbation
Association: gene-small molecule associations by differential expression of gene following small molecule perturbation
Measurement: gene expression by microarray

Increased expression (100):
AAMDC, ABI2, ALPP, APOF, ATP9A, BMP8B, CAMK1D, CCL24, CCNP, CDK19, CDKN1C, CFAP410, CGA, CLEC2B, CLIC5, CNGB1, CNKSR2, COL4A3, COL7A1, CST1, CT62, CYP3A5, CYSLTR1, DICER1, EML2,
ESR2, FAM174B, FOXD2, FZD5, GCGR, GPRC5D, GSTT4, HLA-DRB4, HSPA6, HUWE1, IFITM1, IFNA1, IL6, INSR, ITGAM, KCNJ15, KCNN1, KIF1C, KIR2DL5A, KLHL18, LAIR1, LCAT, LCT, LRRC23, LRRC31,
LTB4R, LYVE1, MAFK, MMP12, MNMIP1, MTSS1, NF1, NOX3, NRCAM, NUDC, OASL, ODAM, OLFM1, PCDH12, PDZRN3, PHOX2B, PLA2G3, PPBP, PRM2, PRTN3, RAB6A, RMND5A, RNF5, SAA3P, SARDH,
SEMA4A, SERPINA7, SHANK2, SLC35D1, SLC4A7, SLCO2A1, SORBS2, SPATA6, SPN, SPPL2B, STOML1, SYNDIG1, SYT12, TAS2R1, TBKBP1, TFR2, THPO, TM4SF4, TMEM59L, TNXB, TRH, TRMO, UBASH3A, VAV2, WNT1

Decreased expression (98):
- NOL12 (nucleolar protein 12)
- DRC9 (dynein regulatory complex subunit 9)
- H2AC18 (H2A clustered histone 18)
- THNSL1 (threonine synthase like 1)
- BMP4 (bone morphogenetic protein 4)
- EN1 (engrailed homeobox 1)
- POMT2 (protein O-mannosyltransferase 2)
- HOXA1 (homeobox A1)
- AAAS (aladin WD repeat nucleoporin)
- IL11RA (interleukin 11 receptor subunit alpha)
- CAND2 (cullin associated and neddylation dissociated 2 (putative))
- DGCR11 (DiGeorge syndrome critical region gene 11)
- KCTD17 (potassium channel tetramerization domain containing 17)
- CSRNP3 (cysteine and serine rich nuclear protein 3)
- GNG3 (G protein subunit gamma 3)
- GNG7 (G protein subunit gamma 7)
- TNFSF13 (TNF superfamily member 13)
- MANSC1 (MANSC domain containing 1)
- DUSP9 (dual specificity phosphatase 9)
- IFT54 (intraflagellar transport 54)
- L2HGDH (L-2-hydroxyglutarate dehydrogenase)
- NT5M (5',3'-nucleotidase, mitochondrial)
- IL33 (interleukin 33)
- FAM86C1P (family with sequence similarity 86 member C1, pseudogene)
- MUC3A (mucin 3A, cell surface associated)
- GAA (alpha glucosidase)
- EFNB1 (ephrin B1)
- OPA3 (outer mitochondrial membrane lipid metabolism regulator OPA3)
- ZDHHC11 (zDHHC palmitoyltransferase 11)
- IL17RB (interleukin 17 receptor B)
- MON1B (MON1 vesicular trafficking associated B)
- ZNF446 (zinc finger protein 446)
- PMCH (pro-melanin concentrating hormone)
- TUBA4A (tubulin alpha 4a)
- BATF3 (basic leucine zipper ATF-like transcription factor 3)
- SLC35C1 (solute carrier family 35 member C1)
- LOC390998
- GRWD1 (glutamate rich WD repeat containing 1)
- XDH (xanthine dehydrogenase)
- PRR7 (proline rich 7, synaptic)
- GLT8D2 (glycosyltransferase 8 domain containing 2)
- ZNF768 (zinc finger protein 768)
- SARS2 (seryl-tRNA synthetase 2, mitochondrial)
- TNRC6B (trinucleotide repeat containing adaptor 6B)
- PCOTH (prostate and testis expressed opposite C1QTNF9B and MIPEP)
- DHX35 (DEAH-box helicase 35)
- PAQR6 (progestin and adipoQ receptor family member 6)
- CUZD1 (CUB and zona pellucida like domains 1)
- MN1 (MN1 proto-oncogene, transcriptional regulator)
- ANP32A-IT1 (ANP32A intronic transcript 1)
- H4C3 (H4 clustered histone 3)
- COBL (cordon-bleu WH2 repeat protein)
- HDAC7 (histone deacetylase 7)
- QSER1 (glutamine and serine rich 1)
- FBXO31 (F-box protein 31)
- MYLIP (myosin regulatory light chain interacting protein)
- KCTD15 (potassium channel tetramerization domain containing 15)
- SCUBE3 (signal peptide, CUB domain and EGF like domain containing 3)
- GTF3C5 (general transcription factor IIIC subunit 5)
- MTMR6 (myotubularin related protein 6)
- TIGD6 (tigger transposable element derived 6)
- CPLANE1 (ciliogenesis and planar polarity effector complex subunit 1)
- PLD2 (phospholipase D2)
- APOBEC2 (apolipoprotein B mRNA editing enzyme catalytic subunit 2)
- SPTBN2 (spectrin beta, non-erythrocytic 2)
- DUSP2 (dual specificity phosphatase 2)
- CAMKMT (calmodulin-lysine N-methyltransferase)
- ARSJ (arylsulfatase family member J)
- SLAMF7 (SLAM family member 7)
- CLSTN3 (calsyntenin 3)
- OSR2 (odd-skipped related transciption factor 2)
- HIKESHI (heat shock protein nuclear import factor hikeshi)
- CD70 (CD70 molecule)
- KDM8 (lysine demethylase 8 (putative))
- ACADS (acyl-CoA dehydrogenase short chain)
- B3GALT4 (beta-1,3-galactosyltransferase 4)
- JUNB (JunB proto-oncogene, AP-1 transcription factor subunit)
- CISH (cytokine inducible SH2 containing protein)
- EREG (epiregulin)
- PRPH (peripherin)
- H2BC14 (H2B clustered histone 14)
- SETD6 (SET domain containing 6, protein lysine methyltransferase)
- GLI3 (GLI family zinc finger 3)
- DMTN (dematin actin binding protein)
- PRELID3A (PRELI domain containing 3A)
- DNA2 (DNA replication helicase/nuclease 2)
- FBXO5 (F-box protein 5)
- SOBP (sine oculis binding protein homolog)
- MTERF4 (mitochondrial transcription termination factor 4)
- NAA80 (N-alpha-acetyltransferase 80, NatH catalytic subunit)
- CPED1 (cadherin like and PC-esterase domain containing 1)
- TCEAL2 (transcription elongation factor A like 2)
- COX6A2 (cytochrome c oxidase subunit 6A2)
- ZNF492 (zinc finger protein 492)
- LYPD3 (LY6/PLAUR domain containing 3)
- TET3 (tet methylcytosine dioxygenase 3)
- LOC157562
- THRB (thyroid hormone receptor beta)
